Organism: Homo sapiens
Source: Harmonizome dataset CM4AI KOLF21J CRISPRi Gene Perturbation Atlas
Set type: gene perturbation
Association: gene-gene perturbation associations by differential expression of gene A following perturbation of gene B
Measurement: gene expression by RNA-seq

Increased expression (351):
NPIPB15, RHBDL1, LYVE1, SYNPO, GABRA1, MXRA5, PRDM12, APOBEC3G, DMRT1, SIGLEC16, ACTA2, CPXM1, COL17A1, SPAG6, PCDHGC3, KCNK2, SRL, TRIT1, CATSPERD, C5AR2, ZAN, WFDC8, ARHGEF33, ZFP3, CEP57L1,
HHIPL2, TMEM217, JOSD2, CIMAP3, RSPH1, SPDYE6, OCA2, MOBP, MARCHF9, OTOF, RHOJ, ESS2, ZSCAN30, CYP27B1, CABP4, HCRTR1, BEGAIN, NXPH3, UBE2NL, PCDHB9, MILR1, TM4SF1, CD200R1L, HMX1, UCN,
DUSP10, FPR3, C12orf42, SRPX2, HLF, TNFSF9, IL4I1, LIX1, LILRA6, TMEM191C, SLC26A4, DUXB, SLC46A3, OR2B2, GLYAT, SCNN1G, CRIP1, CD164L2, FABP12, ASPG, GPR20, CPB2, ZNF324, NR2C2, ARHGEF15,
ARHGEF12, KCNIP3, C11orf87, FNDC7, C8orf74, OSGIN1, TAS2R19, ZBTB48, NFAM1, C8orf48, FAM216B, ZNF560, PSMC2, PAX8, PAX6, IGFBP6, SHE, MSC, BAAT, LITAFD, PHF24, EIF2S3B, PRPSAP1, ZNF726, YIPF7,
ROPN1L, RHCG, DUSP9, PDF, LMNTD1, COMMD3, TPRG1L, TTR, RAB36, SQOR, CCDC9B, DOP1A, ADAMTSL4-AS2, LRRC8C-DT, NOTCH2NLB, C17orf113, LOC124903233, FYB2, CIBAR2, RTL5, CCDC187, TRARG1, CFAP119, SPACA9, EOLA1,
NAA80, OR52E4, OR51M1, BST1, GDF10, AMZ1, TLR5, SLPI, SPMAP2L, CKM, OR8D4, PEX12, AGT, CYP2F1, LTBP2, PCDHB14, IL15RA, HHEX, SLAMF6, CLDN22, ATP2B3, ZNF705D, ABCA9, GATA3, GATA5,
FAM107A, LTK, IL16, ACE2, NOXA1, PLEK2, FGFBP1, SAMD11, PLB1, NR0B1, KRTDAP, CYP4Z1, SERPINB8, EAF1, PMP2, MOS, PLCD4, TSNAXIP1, BCL2L15, LHX8, RGS11, DNAH12, CERS6, TESPA1, GPR12,
PLA2G2A, ANKRD62, FUT5, FADS6, NUTM2D, ABCA10, LMX1B, ACKR1, SUN3, SLC24A5, KCNK4, ACSM3, ETV3L, PRSS55, OR1B1, GSTT2B, DEXI, P2RY13, BCO1, TEX19, SPHKAP, EMILIN1, SAMD5, TBX1, SERPINI2,
AHI1, OCM, CFAP61, AICDA, TH, AGXT2, PCDHGA2, ANKRD61, ANKRD63, LCN8, JSRP1, WFDC1, GOLGA6C, CALHM1, SLC6A20, SLC47A2, CKAP2, TAF7L, CTSO, C2CD4B, PDCD1LG2, FGF16, FXYD3, LY6G6C, IRX3,
GLB1L, VWC2L, SLC35E3, GCNT3, ZNF404, GOLGA8N, AZU1, ZFYVE19, AMPD1, CFI, PSD4, STAP1, COTL1, TLDC2, PANO1, CCDC83, RNASE9, RNASE6, NRSN1, VAV1, FXYD2, PADI1, TRPM5, ALLC, FBXO15,
ZPBP, CLCNKB, TGM6, CLPSL1, SULT1C2, CETP, STRC, PPCDC, SDHC, SUGT1, FASTKD4, SLC25A25, NBEAL1, LMF1, SNTG2, DGKI, DPYSL3, DIMT1, GPR75-ASB3, ZNF234, VMAC, PCGF6, THOC5, PHETA2, SLC2A1,
SHISA3, SACK1G, CD72, GPATCH3, MAP3K13, ZNF343, SPMIP6, TBPL1, SSR3, AIM2, PCDH17, WIZ, TRIM23, TMEM164, KATNBL1, CENATAC, TRAPPC10, MRPL35, TAMM41, MAN2C1, EYS, ARHGAP33, RORB, ATP6V1C2, C19orf44,
PDE3A, KIF18A, OGFOD1, SYS1, EIF4G2, MAP1LC3B2, PGBD5, SARAF, ETS2, TAPT1, SENP7, DAB2, LRRC75A, AEBP2, EML6, HDDC3, NFRKB, CRKL, ZER1, EDIL3, PPFIA4, ELL, KCNC4, TNRC6A, TNFRSF10C,
TRMU, USP54, HMOX1, PGM3, CCDC57, SH3KBP1, GPC3, DENND4B, TOX, SPRY2, NAP1L3, ABRACL, SMAP1, HINT2, YWHAH, PRIM2, UHRF1, DNAH9, IPO8, NCOA6, NCOA5, BUB1, GNPTG, HNF4G, NME6,
CNRIP1

Decreased expression (147):
RANBP17, SLC4A11, FAM20A, IMMP2L, SMIM3, COX8A, EHHADH, APBB3, HGH1, SEMA6D, RPS6KA4, SLC2A7, PLP2, LIMS2, DPH5, AP4S1, DEPDC7, GPN2, ARHGAP45, GNG5, CDC50B, MICB, NUP58, GNAO1, CFAP418,
SHANK2, SPIN2A, IFT22, LRFN3, DNAI3, HYI, USP21, SCCPDH, ZYG11A, SLITRK4, PTP4A2, FDFT1, FSBP, PDCD10, RP9, SPON2, ARHGEF25, CNTN5, UPP1, IQCC, HLA-DRA, MPPED1, LGR5, TLE6, PSME1,
SPDYE17, PLIN4, TRIM68, MTA3, ZNF582, DOK3, CREB3, CXCR2, PRSS3, LAMP5, C4orf33, HHIPL1, CBFA2T3, PWWP3B, SIM1, CEACAM19, GPX2, ACE, H2AC1, DNAJB7, THEMIS2, USP18, UBXN10, BATF3, ADAM21,
UPF1, ITGA11, IFT52, TNFRSF8, ADSS1, ZNF182, ZNF157, SDC4, CCDC127, TRIM4, CKB, RPS9, MAP4K4, RAC3, CD40, PCBD1, CDCA4, ADAMTS16, DHRS12, USP27X, DHX30, SPTLC3, ENPP4, ALOX12, ACKR4,
GRIK3, NTHL1, TSEN2, COQ8B, LIAS, ORC3, POU2AF3, FLT3, SPTBN4, DCAF12L1, ARL11, ALDH1A2, MAPK10, ADCK5, TMC5, RAD52, RRP8, PLCB4, YAF2, GATD3, KIAA1614, RTN4RL2, SNTB1, TRIP10, LAMC2,
LMNB2, TRIM33, RAB40B, ZNF20, SSBP1, SPAG5, STRADB, SPECC1L, INO80, MAGED2, PCOLCE2, TEX264, SLIT2, TCEANC, FBXL13, TKFC, TTN, INSIG1, EVA1C, KIF22, MDC1, TMEM185B

Gene list: NDC1
NDC1 transmembrane nucleoporin.  (NCBI Entrez Gene Database, 55706)
